Organism: Homo sapiens
Source: Harmonizome dataset NIBR DRUG-seq U2OS MoA Box Gene Expression Profiles
Set type: drug perturbation
Association: gene-drug perturbation associations by differential expression of gene following drug perturbation
Measurement: gene expression by RNA-seq

Increased expression (10):
- ID3 (inhibitor of DNA binding 3)
- ID1 (inhibitor of DNA binding 1)
- CITED2 (Cbp/p300 interacting transactivator with ED-rich tail 2)
- CTSL (cathepsin L)
- S100A3 (S100 calcium binding protein A3)
- POLR2L (RNA polymerase II, I and III subunit L)
- COTL1 (coactosin like F-actin binding protein 1)
- NME1 (NME/NM23 nucleoside diphosphate kinase 1)
- IFITM3 (interferon induced transmembrane protein 3)
- MT1E (metallothionein 1E)

Decreased expression (32):
- PMEPA1 (prostate transmembrane protein, androgen induced 1)
- CLPTM1L (CLPTM1 like)
- TGM2 (transglutaminase 2)
- IER3 (immediate early response 3)
- SERPINE1 (serpin family E member 1)
- AMIGO2 (adhesion molecule with Ig like domain 2)
- KRT75 (keratin 75)
- TPM1 (tropomyosin 1)
- PDLIM7 (PDZ and LIM domain 7)
- ZFP36L1 (ZFP36 like 1 zinc finger CCCH-type)
- CCN2 (cellular communication network factor 2)
- ACTG1 (actin gamma 1)
- ADGRG1 (adhesion G protein-coupled receptor G1)
- C5orf46 (chromosome 5 open reading frame 46)
- SLC12A7 (solute carrier family 12 member 7)
- WNT11 (Wnt family member 11)
- TGFBI (transforming growth factor beta induced)
- SCX (scleraxis bHLH transcription factor)
- HPS4 (HPS4 biogenesis of lysosomal organelles complex 3 subunit 2)
- FOXS1 (forkhead box S1)
- MFAP2 (microfibril associated protein 2)
- LOC102724023 (glutamine amidotransferase class 1 domain containing 3B)
- CLDN4 (claudin 4)
- COL1A1 (collagen type I alpha 1 chain)
- IGF1R (insulin like growth factor 1 receptor)
- BHLHE40 (basic helix-loop-helix family member e40)
- PPP1R13L (protein phosphatase 1 regulatory subunit 13 like)
- ANXA2 (annexin A2)
- LAMC2 (laminin subunit gamma 2)
- VMP1 (vacuole membrane protein 1)
- FRMD6 (FERM domain containing 6)
- COL16A1 (collagen type XVI alpha 1 chain)

Gene list: AA-86-YV75_1uM
Dose=1uM, SD-208, TbetaR-I) Inhibitors;Activin Receptor Like Kinase 5 (ALK5 targeting TGFBR1 (Novartis, 10316032)
Link: https://pubchem.ncbi.nlm.nih.gov/compound/10316032
